Gene list: CPC016 A549 24H-r(+)-skf-81297-10.0
Species: Homo sapiens
Database: Enrichr library LINCS L1000 Chem Pert
Set type: genes differentially expressed after treatment with a drug or compound
Resource: https://clue.io/

Up-regulated or higher (63):
GRID2, ALMS1, C1orf115, ELAC2, CACNA1I, CHML, CLCNKB, DOCK6, NPC1, CDH3, SFN, HSD17B11, ITGA8, STUB1, FBLN1, GPER1, CCDC85B, INF2, ADCY2, C2CD5, HDC, CBLL1, PDGFRL, FBXW10B, EIF3G,
RHOA, ASMT, DCAF10, CDHR1, FOXRED2, CYP2W1, DNAH9, ASRGL1, XPNPEP2, DNAJC9, TRIM13, ADAM20, RIMS2, RRP8, CPA4, DYNC2LI1, SNCA, BAZ2A, THAP11, ERLIN1, CCL25, TLE6, CCNC, GPD2, DRD2,
PPP6R1, CRBN, CMAS, PKP3, MAIP1, CASKIN2, DDIT4, ADH5, PTK2B, GNG11, UBE2C, ERAP1, HDGFL3

Down-regulated or lower (40):
- ABCF3 (ATP binding cassette subfamily F member 3)
- ADAMTS8 (ADAM metallopeptidase with thrombospondin type 1 motif 8)
- ADCK2 (aarF domain containing kinase 2)
- ANO2 (anoctamin 2)
- AURKA (aurora kinase A)
- BZW1 (basic leucine zipper and W2 domains 1)
- CCND2 (cyclin D2)
- CHN2 (chimerin 2)
- CLEC16A (C-type lectin domain containing 16A)
- CTNNAL1 (catenin alpha like 1)
- CTSD (cathepsin D)
- DUSP3 (dual specificity phosphatase 3)
- ESR1 (estrogen receptor 1)
- GFI1B (growth factor independent 1B transcriptional repressor)
- GINS3 (GINS complex subunit 3)
- GTSE1 (G2 and S-phase expressed 1)
- KAT7 (lysine acetyltransferase 7)
- KCND3 (potassium voltage-gated channel subfamily D member 3)
- KHDRBS3 (KH RNA binding domain containing, signal transduction associated 3)
- KNL1 (kinetochore scaffold 1)
- KRT84 (keratin 84)
- LDAH (lipid droplet associated hydrolase)
- LILRB3 (leukocyte immunoglobulin like receptor B3)
- LPCAT4 (lysophosphatidylcholine acyltransferase 4)
- MELK (maternal embryonic leucine zipper kinase)
- NOLC1 (nucleolar and coiled-body phosphoprotein 1)
- NR2E3 (nuclear receptor subfamily 2 group E member 3)
- OR7C1 (olfactory receptor family 7 subfamily C member 1)
- PHC1 (polyhomeotic homolog 1)
- PKLR (pyruvate kinase L/R)
- POLD4 (DNA polymerase delta 4, accessory subunit)
- PPP2R5B (protein phosphatase 2 regulatory subunit B'beta)
- PRLH (prolactin releasing hormone)
- PRY (PTPN13 like Y-linked)
- PSIP1 (PC4 and SRSF1 interacting protein 1)
- PVR (PVR cell adhesion molecule)
- SMYD3 (SET and MYND domain containing 3)
- TNIP1 (TNFAIP3 interacting protein 1)
- TOMM34 (translocase of outer mitochondrial membrane 34)
- XK (X-linked Kx blood group antigen, Kell and VPS13A binding protein)
